Organism: Homo sapiens
Source: Harmonizome dataset Tahoe Therapeutics Tahoe 100M Perturbation Atlas
Set type: drug perturbation
Association: gene-drug perturbation associations by differential expression of gene following drug perturbation
Measurement: gene expression by RNA-seq

Increased expression (100):
FN1 COL6A3 GAPDH VIM SPARC TM4SF1 STC1 SERPINE1 ITGB1 MYH9 TPM4 LOXL2 ITGA2 HNRNPA2B1 HSP90AB1 YWHAZ COL1A2 HMGA2 DPYSL3 LDHA TFPI CANX TGFBI ENO1 STAT1
P4HB ANXA2 PTK2 WWTR1 IFI6 TRIO MT2A ATP13A3 POSTN DCBLD2 CD44 LTBP1 VCAN TNIP1 ICAM1 SMAD3 FBN1 KLF7 NAV2 CTSB FAT1 MAP4K4 PTMA CALR ELL2
ZBTB20 RASA2 SPAG9 RERE COL4A1 EXT1 ECE1 APP ASPH OGA MICAL2 TOP2A VEGFC PLEC ARHGAP29 HNRNPU ANTXR2 ADAM9 PARP14 MAP1B ZNF148 PSD3 AP2M1 PLOD2 NRP1
EDIL3 DST LAMC1 CALU GLIS3 SHB PTPN12 EEF1A1 B2M YWHAQ SPTBN1 SMC4 P4HA2 ST3GAL1 ACBD3 MTSS1 AXL ERRFI1 MX2 SAMD9 ARRDC3 PPFIBP1 RPS12 MYL6 RPS2

Decreased expression (100):
- HSPA5 (heat shock protein family A (Hsp70) member 5)
- CADM1 (cell adhesion molecule 1)
- CXCL8 (C-X-C motif chemokine ligand 8)
- CDH13 (cadherin 13)
- IER3 (immediate early response 3)
- COL1A1 (collagen type I alpha 1 chain)
- GBE1 (1,4-alpha-glucan branching enzyme 1)
- TMSB10 (thymosin beta 10)
- NDRG1 (N-myc downstream regulated 1)
- GARS1 (glycyl-tRNA synthetase 1)
- ZSWIM6 (zinc finger SWIM-type containing 6)
- KCNMA1 (potassium calcium-activated channel subfamily M alpha 1)
- RPS19 (ribosomal protein S19)
- RBMS3 (RNA binding motif single stranded interacting protein 3)
- IARS1 (isoleucyl-tRNA synthetase 1)
- ABI3BP (ABI family member 3 binding protein)
- RAB2A (RAB2A, member RAS oncogene family)
- RPL18 (ribosomal protein L18)
- FTL (ferritin light chain)
- EGR1 (early growth response 1)
- EIF1 (eukaryotic translation initiation factor 1)
- RPS6 (ribosomal protein S6)
- GNB1 (G protein subunit beta 1)
- SLC7A11 (solute carrier family 7 member 11)
- HDAC9 (histone deacetylase 9)
- NEDD4L (NEDD4 like E3 ubiquitin protein ligase)
- PFKFB4 (6-phosphofructo-2-kinase/fructose-2,6-biphosphatase 4)
- COL6A2 (collagen type VI alpha 2 chain)
- BHLHE40 (basic helix-loop-helix family member e40)
- KCTD16 (potassium channel tetramerization domain containing 16)
- ADAMTS6 (ADAM metallopeptidase with thrombospondin type 1 motif 6)
- TIMP3 (TIMP metallopeptidase inhibitor 3)
- TARS1 (threonyl-tRNA synthetase 1)
- EGFR (epidermal growth factor receptor)
- NPM1 (nucleophosmin 1)
- STC2 (stanniocalcin 2)
- SEMA5A (semaphorin 5A)
- GFPT1 (glutamine--fructose-6-phosphate transaminase 1)
- GOLGA4 (golgin A4)
- FTH1 (ferritin heavy chain 1)
- SUPT3H (SPT3 homolog, SAGA and STAGA complex component)
- PFN1 (profilin 1)
- PDIA3 (protein disulfide isomerase family A member 3)
- IGFBP3 (insulin like growth factor binding protein 3)
- GRIK5 (glutamate ionotropic receptor kainate type subunit 5)
- DDIT4 (DNA damage inducible transcript 4)
- FGFR1 (fibroblast growth factor receptor 1)
- SERPINE2 (serpin family E member 2)
- CNTN5 (contactin 5)
- ATF4 (activating transcription factor 4)
- SEC61A1 (SEC61 translocon subunit alpha 1)
- RTN3 (reticulon 3)
- DGKI (diacylglycerol kinase iota)
- JUN (Jun proto-oncogene, AP-1 transcription factor subunit)
- ARIH1 (ariadne RBR E3 ubiquitin protein ligase 1)
- XBP1 (X-box binding protein 1)
- HYOU1 (hypoxia up-regulated 1)
- SNX14 (sorting nexin 14)
- RND3 (Rho family GTPase 3)
- SLC4A7 (solute carrier family 4 member 7)
- ZEB1 (zinc finger E-box binding homeobox 1)
- RPL35A (ribosomal protein L35a)
- RRBP1 (ribosome binding protein 1)
- HSP90B1 (heat shock protein 90 beta family member 1)
- HERPUD1 (homocysteine inducible ER protein with ubiquitin like domain 1)
- TCF25 (TCF25 ribosome quality control complex subunit)
- TMSB4X (thymosin beta 4 X-linked)
- RALY (RALY heterogeneous nuclear ribonucleoprotein)
- QKI (QKI, KH domain containing RNA binding)
- HM13 (histocompatibility minor 13)
- GPHN (gephyrin)
- LOC102724023 (glutamine amidotransferase class 1 domain containing 3B)
- TSC22D2 (TSC22 domain family member 2)
- SLC38A1 (solute carrier family 38 member 1)
- SMC5 (structural maintenance of chromosomes 5)
- SERP1 (stress associated endoplasmic reticulum protein 1)
- RABGEF1 (RAB guanine nucleotide exchange factor 1)
- FBXO11 (F-box protein 11)
- NEK10 (NIMA related kinase 10)
- BCAT1 (branched chain amino acid transaminase 1)
- JAK1 (Janus kinase 1)
- RAB7A (RAB7A, member RAS oncogene family)
- INTS6 (integrator complex subunit 6)
- CLINT1 (clathrin interactor 1)
- TLE4 (TLE family member 4, transcriptional corepressor)
- SLC24A3 (solute carrier family 24 member 3)
- HIPK2 (homeodomain interacting protein kinase 2)
- KLF10 (KLF transcription factor 10)
- IL6 (interleukin 6)
- CYP1B1 (cytochrome P450 family 1 subfamily B member 1)
- TTC3 (tetratricopeptide repeat domain 3)
- PDIA6 (protein disulfide isomerase family A member 6)
- NABP1 (nucleic acid binding protein 1)
- ACTG1 (actin gamma 1)
- SEC24D (SEC24 homolog D, COPII component)
- RAP1B (RAP1B, member of RAS oncogene family)
- TPST1 (tyrosylprotein sulfotransferase 1)
- TPBG (trophoblast glycoprotein)
- MEF2A (myocyte enhancer factor 2A)
- GNAI3 (G protein subunit alpha i3)

Gene set: Methylprednisolone succinate_HS-578T
Methylprednisolone succinate perturbation in HS-578T cell line (Tahoe Therapeutics)
